# Pentamidine (isethionate)_NCI-H1573

Organism: Homo sapiens
Source: Harmonizome dataset Tahoe Therapeutics Tahoe 100M Perturbation Atlas
Set type: drug perturbation
Association: gene-drug perturbation associations by differential expression of gene following drug perturbation
Measurement: gene expression by RNA-seq

Pentamidine (isethionate) perturbation in NCI-H1573 cell line (Tahoe Therapeutics)

Increased expression (100):
NR4A3 BLZF1 CEMIP ATP1B3 HSP90AB1 ARIH1 VCL NSUN6 INTS6 HSP90AA1 ABL2 PM20D1 ZSWIM6 HOMER1 ATP2B1 PLEC ELL2 MCL1 SPAG9 HNRNPA2B1 LDHA CSNK1A1 TUFT1 HIVEP2 AREG
RABGEF1 SYAP1 SIK3 UBR1 DCUN1D3 SFPQ TRA2A LANCL2 SRSF5 BNIP3L SLTM SEPTIN10 TOP1 IRS2 SLC16A3 BMP6 SIPA1L2 NME7 CALM1 CTNNB1 DOCK1 FERMT2 APLP2 SLC9A1 GPATCH2L
EXT1 YTHDC1 SMOC1 PTPRD MAP4K4 RPS3 PPP1R15A EZR CHD1 RTN4 TMEM184B DUSP6 TLE4 DDX3X BZW1 PIK3R3 RUNX1 C3orf52 OXSR1 NTSR1 AFDN ERI2 GLS2 WDR26 SUPT6H
AGPAT4 FLNA NEDD4L RPL3 FAT1 CHD4 STK38L HDAC4 WNT2B RRM2 ATP2C2 ACTN1 FTL SON CRIM1 MAGEA4 KCNK1 ST14 MRPS35 ADAM32 HAPSTR1 FNDC3A CCDC200 GABARAPL1 CEMIP2

Decreased expression (100):
EGFR, ERO1A, GAPDH, TMSB10, GPRC5A, CEACAM6, NDRG1, LAMC2, TXNRD1, PTPRM, PKM, FTH1, EFNA5, ANKRD12, CD55, CST3, ZMYND8, SEMA4B, S100A10, CAV1, THSD4, ACTG1, KRT7, NAMPT, LMO7,
ANXA2, CEACAM5, FNDC3B, ASPH, HSP90B1, BIRC3, P4HA1, CES1, PTMA, IGFBP3, SLC38A1, HDLBP, RPS6, SHANK2, PHLDA1, ACSL3, EGR1, SCD, DDX17, ELF3, AHNAK, FAM13A, CCND1, NRIP1, RNF213,
TMEM165, SMAD3, PRRC2C, TNS3, LPP, PATJ, RPLP1, PARD3, KRT8, RICTOR, AKAP13, AKR1C1, RAB10, TMTC2, PDE8A, PARP14, SLC7A11, P4HB, RIN2, HLA-B, TRIM56, NDUFV2, MT2A, ASH1L, ERRFI1,
TPD52, WASF2, S100A9, HERC4, KMT2A, HSPA5, PDIA3, KRT18, LIMCH1, NPAS2, MARK3, YWHAZ, CD99, RPL34, SEC31A, LRRFIP1, H1-0, PHLDB2, CAV2, USP34, AGAP1, RAB27B, ATP1B1, SLMAP, KDM2A
